ZSWIM8
Homo sapiens, Harmonizome dataset CM4AI KOLF21J CRISPRi Gene Perturbation Atlas

zinc finger, SWIM-type containing 8.  (NCBI Entrez Gene Database, 23053)

Set type: gene perturbation
Association: gene-gene perturbation associations by differential expression of gene A following perturbation of gene B
Measurement: gene expression by RNA-seq

Increased expression (259):
ZNF436, IGFL2, PLIN1, ZEB2, ZNF669, SLC35G5, MITF, OR2B6, UNC13C, MCM5, FRMD1, C6orf58, MSC, ALOX15, COLEC10, FAM167B, PYCR2, LOC390937, TAS2R31, PRB1, TBX21, ACR, PRLHR, MCF2L, TMEM212,
TMPRSS11F, CRYAB, ZACN, OPRL1, SFXN3, LRRC61, NCCRP1, B3GNT8, ZAP70, ITGB1BP1, KISS1R, OR2B11, PODNL1, CHRNB3, FAM181B, PNLDC1, FAM161B, ICOS, NUDT18, MAGED4, SFXN5, FLI1, SLC23A3, CYP4F12, CA4,
HAS2, BAAT, F7, HCST, LCN12, PARP10, CD68, BTBD19, LOC124903317, ACSL5, KIF5A, TMEM190, MYPN, C10orf53, DOK6, RAB36, OR52E4, OR52E5, LY6K, ADORA2B, RNF183, TMPRSS5, ABCC12, C1QTNF9B, LY6S-AS1,
PEAK3, ARMH2, H2BC3, VXN, CABCOCO1, CARMIL3, NIBAN3, SAPCD1, YIPF7, AVPR1A, SPRR2F, FBXO25, CNGA4, TOP3A, CBLN1, CBLN3, ANXA10, GLYCTK, C3orf80, CLIP4, HPR, CHRD, PPP1R42, ITK, CLDN9,
NHLRC1, BHLHA9, APOBEC4, MOV10L1, CFAP52, MMD2, ABCB11, SHC4, ARMC12, TIMD4, SAMD11, GTSF1, BAK1, FAM186A, C1QL3, ARL5C, FCN3, CAMK2A, GOLGA6B, PKDREJ, HUS1B, HSD17B2, TTC9B, C22orf42, APBB1IP,
TMEM139, RRH, ISLR, PCDH12, GLOD4, NANOGNB, KRTAP21-2, ICMT, TSNAXIP1, RSAD2, IGFBP7, CT55, EDN1, CSTA, GRK7, C11orf96, AQP6, UHRF1, PPP1R14C, HRCT1, ZCCHC18, ESPNL, AHRR, KRT35, PCDH20,
CCNA1, PLA2G5, VMO1, CCDC177, MZB1, RAD9B, CPEB3, ITGAX, KCNA7, TSPAN19, TEX11, CCDC106, KCNV1, ZNF275, VSTM1, OCM, LSMEM1, SMIM18, NT5C1B, TYMS, SEL1L2, PAQR9, TRHR, ZMYND15, GRAP2,
ZFYVE19, PIK3C2G, SHISA3, EPX, DNAH1, TNMD, AOC1, ABCA10, SLC30A10, TCN1, PEAR1, KCNH2, HTR4, ASAH2, MSANTD2, RERGL, COL12A1, SPDYE2B, DEFB134, TMIGD3, OR14A2, NLRP2, CYP2J2, C3orf49, TMEM184A,
PRSS51, SPDEF, SEC22C, NR2F1, TSPAN32, NPR3, WFDC13, RDH16, FZD1, ASCL1, SPINT4, BATF2, NTSR1, HELB, PUF60, DPP4, PTCD1, TOB2, ITGB5, CUL4A, TNIP1, CANT1, C1orf35, OSBPL10, KLHL22,
PCF11, IDS, ECSCR, SPATS2, PRPF19, FABP3, TMEM230, STK38L, NUDT12, CCN1, PGBD2, ARFIP2, ZNF346, SLC39A9, ANXA5, CDHR3, GRK4, ADAM11, RWDD2A, SF3B6, XRN1, BRWD1, MICAL1, ZFP28, FZD8,
TMEM201, SYT13, HECTD1, SREK1, BAG5, MRPS28, CCAR2, HSF2, POLR2J2

Decreased expression (126):
DNAJC28, PLXNA3, SPX, STX10, B3GNT3, SUSD5, DLX4, CPSF6, C1orf146, CENPF, PANO1, NSMCE3, TULP1, CHRM2, AGBL2, GMIP, RASSF9, PSD2, FOSL1, FIMP1, COL16A1, NPSR1, CLEC6A, LGALS7B, ZSWIM8,
C10orf67, AGA-DT, RSPH14, RANBP1, CCR9, SOX21, HINT2, LMAN2L, SYBU, THAP11, ALG1L2, WDR81, ADAMTS4, MAP3K7CL, CD7, C2, ALS2CL, PLAU, DNAH10, RAP1GAP, CALR3, CRHR2, PLEKHF1, INKA1, EFCAB6,
PROK2, NLRC4, SC5D, GTF3C6, SIAH2, ANKS4B, CSRNP1, CCDC73, CLEC4A, GRIN1, EBF4, PPP3CA, CCDC152, JHY, DNAJB14, FLACC1, MPZL2, MCUB, NGFR, GAL3ST3, STAT5B, ERGIC3, PABPN1, FBXL19, SMAD4,
IGF2BP2, SMARCE1, TLCD3A, TRMT44, PRPF40A, PXMP4, TRIP4, QARS1, RARS1, TFR2, POLR1A, HSPA9, MEF2C, POU2F1, C9orf153, CNTD1, PSMB7, PHLDB1, MACROD2, FICD, NPIPB11, SGMS2, ATAD3C, TIFA, SUMO1,
SLCO6A1, SH3BP1, ASF1A, GPSM2, RCN3, NOTCH3, POLR2J, MYLK, IGFLR1, MIB1, CCDC14, LYPD6B, CSF2RA, TGFB2, BAG6, CPQ, PI4KB, PPP1R21, PPP2R2B, NAF1, RRAGD, MAPK12, C19orf18, TNIK, PPM1H,
ALG11
